CPC006 HT115 6H-piplartine-10.0
Homo sapiens, Enrichr library LINCS L1000 Chem Pert

Set type: genes differentially expressed after treatment with a drug or compound
Resource: https://clue.io/

Up-regulated or higher (86):
- AASS (aminoadipate-semialdehyde synthase)
- ABCA1 (ATP binding cassette subfamily A member 1)
- ABHD5 (abhydrolase domain containing 5, lysophosphatidic acid acyltransferase)
- ACTG1 (actin gamma 1)
- ADCY2 (adenylate cyclase 2)
- ADH5 (alcohol dehydrogenase 5 (class III), chi polypeptide)
- ANKRD12 (ankyrin repeat domain 12)
- AP2S1 (adaptor related protein complex 2 subunit sigma 1)
- APEH (acylaminoacyl-peptide hydrolase)
- ASF1A (anti-silencing function 1A histone chaperone)
- ASRGL1 (asparaginase and isoaspartyl peptidase 1)
- AURKA (aurora kinase A)
- BAP1 (BRCA1 associated deubiquitinase 1)
- BCL2L14 (BCL2 like 14)
- BHMT (betaine--homocysteine S-methyltransferase)
- BIRC5 (baculoviral IAP repeat containing 5)
- CASKIN2 (CASK interacting protein 2)
- CCKBR (cholecystokinin B receptor)
- CCL17 (C-C motif chemokine ligand 17)
- CCL25 (C-C motif chemokine ligand 25)
- CCND2 (cyclin D2)
- CD40 (CD40 molecule)
- CD44 (CD44 molecule (IN blood group))
- CD81 (CD81 molecule)
- CDC27 (cell division cycle 27)
- CHRM3 (cholinergic receptor muscarinic 3)
- CLN3 (CLN3 lysosomal/endosomal transmembrane protein, battenin)
- CMAS (cytidine monophosphate N-acetylneuraminic acid synthetase)
- COL2A1 (collagen type II alpha 1 chain)
- DICER1 (dicer 1, ribonuclease III)
- DLEC1 (DLEC1 cilia and flagella associated protein)
- DR1 (down-regulator of transcription 1)
- EI24 (EI24 autophagy associated transmembrane protein)
- EP300 (EP300 lysine acetyltransferase)
- EPOR (erythropoietin receptor)
- ERG (ETS transcription factor ERG)
- GPRASP3 (G protein-coupled receptor associated sorting protein family member 3)
- GRID2 (glutamate ionotropic receptor delta type subunit 2)
- HAT1 (histone acetyltransferase 1)
- HEMK1 (HemK methyltransferase 1, mitochondrial release factors N(5)-glutamine)
- HNF4G (hepatocyte nuclear factor 4 gamma)
- HOMER2 (homer scaffold protein 2)
- HSP90B1 (heat shock protein 90 beta family member 1)
- HSPH1 (heat shock protein family H (Hsp110) member 1)
- IGFBP1 (insulin like growth factor binding protein 1)
- ISG20 (interferon stimulated exonuclease gene 20)
- KIF18B (kinesin family member 18B)
- KIF5C (kinesin family member 5C)
- KIRREL1 (kirre like nephrin family adhesion molecule 1)
- KPLCE (KPRP N-terminal and LCE C-terminal like protein)
- LAMB4 (laminin subunit beta 4)
- LLPH (LLP homolog, long-term synaptic facilitation factor)
- MEAK7 (MTOR associated protein MEAK7)
- MELK (maternal embryonic leucine zipper kinase)
- MVB12B (multivesicular body subunit 12B)
- NCKAP1 (NCK associated protein 1)
- NPRL2 (NPR2 like, GATOR1 complex subunit)
- NTRK2 (neurotrophic receptor tyrosine kinase 2)
- NUP62 (nucleoporin 62)
- ODR4 (odr-4 GPCR localization factor homolog)
- OGFRL1 (opioid growth factor receptor like 1)
- OPRM1 (opioid receptor mu 1)
- OR10H2 (olfactory receptor family 10 subfamily H member 2)
- ORC1 (origin recognition complex subunit 1)
- P4HA2 (prolyl 4-hydroxylase subunit alpha 2)
- PCDH7 (protocadherin 7)
- PHGDH (phosphoglycerate dehydrogenase)
- POLD4 (DNA polymerase delta 4, accessory subunit)
- PPP2R5A (protein phosphatase 2 regulatory subunit B'alpha)
- PTK2B (protein tyrosine kinase 2 beta)
- RASGRP2 (RAS guanyl releasing protein 2)
- RETREG2 (reticulophagy regulator family member 2)
- REX1BD (required for excision 1-B domain containing)
- RREB1 (ras responsive element binding protein 1)
- SH3BP5 (SH3 domain binding protein 5)
- SLC26A1 (solute carrier family 26 member 1)
- SLC27A3 (solute carrier family 27 member 3)
- SLC35A1 (solute carrier family 35 member A1)
- SYNGR3 (synaptogyrin 3)
- TF (transferrin)
- TMT1A (thiol methyltransferase 1A)
- UBE2C (ubiquitin conjugating enzyme E2 C)
- UBQLN2 (ubiquilin 2)
- WASHC4 (WASH complex subunit 4)
- XK (X-linked Kx blood group antigen, Kell and VPS13A binding protein)
- ZNF586 (zinc finger protein 586)

Down-regulated or lower (72):
- CD27 (CD27 molecule)
- HYAL4 (hyaluronidase 4)
- GPD2 (glycerol-3-phosphate dehydrogenase 2)
- EXT1 (exostosin glycosyltransferase 1)
- CDKN2A (cyclin dependent kinase inhibitor 2A)
- ERG28 (ergosterol biosynthesis 28 homolog)
- ACSL1 (acyl-CoA synthetase long chain family member 1)
- TMEM161A (transmembrane protein 161A)
- ADI1 (acireductone dioxygenase 1)
- FTSJ1 (FtsJ RNA 2'-O-methyltransferase 1)
- ARID5B (AT-rich interaction domain 5B)
- CES2 (carboxylesterase 2)
- TMEM230 (transmembrane protein 230)
- GPR137 (G protein-coupled receptor 137)
- CHD3 (chromodomain helicase DNA binding protein 3)
- COIL (coilin)
- GFPT1 (glutamine--fructose-6-phosphate transaminase 1)
- CACNA2D3 (calcium voltage-gated channel auxiliary subunit alpha2delta 3)
- EYA2 (EYA transcriptional coactivator and phosphatase 2)
- DAG1 (dystroglycan 1)
- WASF3 (WASP family member 3)
- JADE2 (jade family PHD finger 2)
- WASHC3 (WASH complex subunit 3)
- TAF6 (TATA-box binding protein associated factor 6)
- CDC14A (cell division cycle 14A)
- IFNA2 (interferon alpha 2)
- CSGALNACT2 (chondroitin sulfate N-acetylgalactosaminyltransferase 2)
- PPP2R5D (protein phosphatase 2 regulatory subunit B'delta)
- ENPP1 (ectonucleotide pyrophosphatase/phosphodiesterase 1)
- USP6NL (USP6 N-terminal like)
- HBS1L (HBS1 like translational GTPase)
- COX7C (cytochrome c oxidase subunit 7C)
- APMAP (adipocyte plasma membrane associated protein)
- ATXN1 (ataxin 1)
- MMP2 (matrix metallopeptidase 2)
- AQP1 (aquaporin 1 (Colton blood group))
- YRDC (yrdC N6-threonylcarbamoyltransferase domain containing)
- SMNDC1 (survival motor neuron domain containing 1)
- PHKB (phosphorylase kinase regulatory subunit beta)
- ADCY9 (adenylate cyclase 9)
- ANO10 (anoctamin 10)
- ATXN10 (ataxin 10)
- CDC14B (cell division cycle 14B)
- MAMLD1 (mastermind like domain containing 1)
- HS3ST1 (heparan sulfate-glucosamine 3-sulfotransferase 1)
- NPAS2 (neuronal PAS domain protein 2)
- ADGRG1 (adhesion G protein-coupled receptor G1)
- PTGDR (prostaglandin D2 receptor)
- SGF29 (SAGA complex associated factor 29)
- ATG3 (autophagy related 3)
- EMC7 (ER membrane protein complex subunit 7)
- FOLH1 (folate hydrolase 1)
- DNAJC6 (DnaJ heat shock protein family (Hsp40) member C6)
- LDB3 (LIM domain binding 3)
- CACNB1 (calcium voltage-gated channel auxiliary subunit beta 1)
- DGCR6L (DiGeorge syndrome critical region gene 6 like)
- RAP1GAP (RAP1 GTPase activating protein)
- ZNF83 (zinc finger protein 83)
- DAXX (death domain associated protein)
- CHM (CHM Rab escort protein)
- DDR2 (discoidin domain receptor tyrosine kinase 2)
- ZNF821 (zinc finger protein 821)
- ADAMTS7 (ADAM metallopeptidase with thrombospondin type 1 motif 7)
- CLOCK (clock circadian regulator)
- HLA-DRA (major histocompatibility complex, class II, DR alpha)
- CD63 (CD63 molecule)
- COPB2 (coat protein complex I subunit beta 2)
- CLIC3 (CLIC family member 3)
- SESN1 (sestrin 1)
- CEP57 (centrosomal protein 57)
- GPAA1 (glycosylphosphatidylinositol anchor attachment 1)
- CACNA1I (calcium voltage-gated channel subunit alpha1 I)
